# SMIM30

Organism: Homo sapiens
Source: CM4AI KOLF21J CRISPRi Gene Perturbation Atlas, Harmonizome

Up-regulated genes (262):
A2ML1, ABCC11, ACRBP, ACSM1, AKAP3, AKIRIN2, ALG10B, ANKRD30A, ANKRD34A, APOBEC3A, ARMH2, ART1, ATP6AP1, AVPR1B, AWAT2, BCL2A1, C17orf107, C8orf48, C8orf74, CACNA1C, CAPS, CATIP, CCDC172, CCDC187, CCDC87,
CCR3, CD109, CD68, CD79A, CDHR5, CDK15, CEACAM8, CHRNA10, CIDEA, CLEC7A, CLIC5, CNTF, CNTN6, COX4I2, CSAG3, CSF1R, CXCL6, CYP2B6, CYP2C19, DAND5, DAPK2, DAW1, DEFB134, DHX16, DLK1,
DNAAF6, DNAH12, DNAJC28, DNAL1, DND1, DOK2, DPY19L1, DUOXA1, EDAR, EGFL6, ENTHD1, EPX, ETNPPL, FAM228A, FAM237B, FAM90A11, FCER1G, FGF3, FIBIN, FOXA1, FPR3, FYB2, FZD1, GARIN1A, GFI1,
GFRA2, GGT5, GID8, GJA5, GJC2, GML, GP5, GPALPP1, GPR107, GPR52, GREB1L, GTF2IRD2, GUCY2F, GYS2, H2BK1, HAO2, HES7, HJURP, HMX1, HMX3, HRG, HSD17B4, HSPB2, HSPB6, HTR3C,
ICA1, IFNE, IKZF1, IL17B, IL17D, IL31RA, INAVA, INO80D, INSRR, ITGA8, ITGBL1, KCNA7, KCNK15, KLK3, KRT15, LCN15, LCN8, LHX6, LORICRIN, LOXL4, LRRC46, LRRC72, LRRC73, LRTM2, LYNX1,
MAB21L1, MAB21L3, MAFB, MAGEL2, MAP6, MIS18A, MOV10L1, MRPS22, MSANTD5, MSC, MSRB2, MTMR11, MYOM2, NAA11, NAT16, NBR1, NEU4, NLRP1, NLRP6, NME5, NOTCH2NLA, NR1H4, NR2F1, NRGN, NT5C1B,
NUGGC, NUP153, NUTM2B, OCLN, OR13A1, OR52E8, OR52H1, OR56A4, OR56B1, OR56B4, OSGIN1, OTUD6A, P2RX7, PATL2, PAWR, PAX2, PAX3, PCDHA13, PCDHB4, PDCD1LG2, PDIA4, PGAM4, PIGQ, PIK3R4, PITX3,
PKLR, PKP1, PLA2G2C, PNOC, PNPLA1, PNPLA8, PPBP, PROKR1, PRR23A, PRSS35, PRSS36, PRTG, PTGDR, PTK2B, RAB27B, RAB5A, RAB7A, RAD9B, RAMACL, RFPL1, RNASE9, RNF17, RNF222, RSPH1, RTBDN,
RTN2, S100A5, S100G, SACM1L, SCML2, SCN2B, SERPINC1, SETSIP, SGCD, SIGLEC1, SIRAL2, SLC16A13, SLC22A25, SLC25A19, SLC2A5, SLC44A3, SLC4A9, SLC6A19, SLC7A4, SLITRK2, SMARCE1, SMG9, SMIM22, SPACA3, SPATA24,
SPATA3, SPDYE6, SPTSSA, STAB1, SV2B, SYNRG, TAFA3, TCHP, TDRD6, TEX101, TEX35, TEX48, TMEM139, TMEM176A, TMEM270, TMEM40, TNPO1, TRAM1L1, TREML1, TRIM55, TRPM8, TSGA13, TTC24, TUBA3E, TWIST1,
URM1, USB1, ZBTB14, ZFP36, ZFP57, ZMYND10, ZNF276, ZNF467, ZNF644, ZNF705D, ZNF831, ZSWIM2
